H4C4
Homo sapiens, CM4AI KOLF21J CRISPRi Gene Perturbation Atlas, Harmonizome

Up-regulated genes (232):
SRPX2, TRPM8, NXPE1, SYCP3, DDX5, CA6, HBEGF, B3GALT5, CAPSL, SOX7, MUC5B, WDR87, OR10AG1, GCLC, ANO1, LRTM3, TBX3, DDC, UPK1B, RNF113B, SHC4, MPIG6B, KRT80, KRT15, PTPN20,
PPP1R13B, HPR, BRINP3, MYMK, PTS, MYH4, PDC, HBZ, THEM5, OTP, KCNC4, KLHL1, EPHX4, MPL, KCNT2, FABP1, NFAM1, TMPRSS11F, CALCA, DTX3, PDE7B, ABCC2, FRK, DNAAF6, NMUR2,
C1S, PRB2, ABCB11, ADAM2, REG1A, PTAR1, EDN2, KLHL33, TLE6, NRSN1, CHPF, LRRN4CL, TCHH, PRR29, MORN5, CMTR2, FNDC9, STARD6, RALGPS2, HAPLN2, OPTC, ANGPTL3, BHLHA15, ZMYND12, IGFL3,
ENTPD8, DAPP1, RB1CC1, FBXO43, ABCB1, APOD, NUTM2D, SMC2, HES7, TRIM15, KRT3, FMO2, ZBTB26, SRPK1, TAS2R50, OR9H1, LRRC10B, MS4A4E, TMEM132E, NUTM2F, GEMIN2, ADAMTS9, TSPAN1, RTL1, BACH1,
GAL3ST2, ALKBH1, CNGB1, N4BP1, SETD2, GPX2, PTPRD, GPR119, DQX1, GJB6, XKR3, PLEKHS1, VPS39, WNT8B, ASIC3, APOL5, IL1RAPL1, RFC1, STMN4, SSMEM1, TMPPE, POC1A, GPR55, CD5, OR2A7,
CNNM1, CD300A, EDN3, CDKN2B, HOXD3, USP45, TBX1, SPNS3, GREM1, ZC3H11C, HSD11B1, GNRHR, C1QTNF9B, FAT3, DLL4, GNLY, CACNA1H, ANXA2R, KRT40, ENTPD3, ZNF225, TLR1, SLC26A5, CMKLR1, GALC,
GPRC6A, TCAP, COQ3, DOC2A, SERINC4, KCNA2, ST3GAL5, CHRNA10, HERC4, BATF, PKNOX1, RIPK3, HDGF, RBFOX3, APLF, CA1, CTSF, LRRC73, H4C14, SLC25A31, INAFM2, CCL25, LEP, XIRP2, PELI1,
SELPLG, OTUD6A, TP53TG5, RTL5, C3, PJVK, TEX29, ZMYND15, SLC10A1, C5AR2, TTC24, CX3CL1, CASQ2, CYP2C9, HTR3E, OIT3, PCDHGB3, COL9A2, CEP44, RETNLB, CLDN9, MUC13, AGPAT5, FUBP3, BIN2,
UNC13A, LRRC63, ANKRD49, TUBA3D, ERVFRD-1, MBOAT4, KLK15, TRARG1, SCARF1, KLHL14, MIEF1, ADAMTSL3, IRX6, INSIG1, UVSSA, NUP205, KCNE1, BEND2, TAF3, GUCY2F, SIGLEC5, NME5, TECRL, SLC17A1, OR5V1,
TCAIM, GRIK2, APAF1, NIPAL4, CSAG1, PCDHA2, KCNE3
